Organism: Homo sapiens
Source: Enrichr library LINCS L1000 Chem Pert
Set type: genes differentially expressed after treatment with a drug or compound
Resource: https://clue.io/

Up-regulated or higher (10):
DPT, CASP1, KDM5B, ZSWIM1, CLEC16A, DYNLL1, ZWINT, ADAR, ATP2B1, DDX31

Down-regulated or lower (6):
AP3S2, ALDH4A1, DPF2, CCL5, ID2, APAF1

Gene set: CPC004 VCAP 24H-prednisolone-10.0
